Gene set: ADRB2 knockdown 96h MCF7
Species: Homo sapiens
Database: Enrichr library L1000 Kinase and GPCR Perturbations
Set type: genes differentially expressed after knockdown, knockout, mutation or overexpression of the named gene
Resource: https://clue.io/

Up-regulated or higher (300):
AAK1, ACSBG2, ACTG1, ADAM18, ADAM30, ADAMTS6, ADCY9, ADGB, ADNP2, AFF2, ALLC, ALX3, AMELX, AMHR2, AMOT, ANKRD34C, ARHGAP24, ARHGEF17, ARL3, ARPIN, ARSD, ASB4, AVPR1A, B9D2, BET1L,
BIN3-IT1, BMP15, BTRC, C1orf105, CABP5, CACNA1E, CAMK4, CAMSAP1, CARD9, CCDC177, CCDC30, CCDC57, CCDC9, CCZ1, CD84, CDH12, CDH15, CDH20, CDH7, CDK20, CDKL2, CDON, CETN1, CFAP74, CHRD,
CHRND, COX16, CPT1A, CRYGA, CST8, CTAGE1, CTAGE11P, CTIF, CYLC2, CYP19A1, DENND6B, DIAPH2-AS1, DLEC1, DNAAF1, DNAAF8, DNAH6, DNAH9, DNAI1, DNAI2, DNAJC16, DOCK5, DOK2, DRC3, DUSP21, DYRK1B,
DZIP3, ECE1, EDA, ELK1, ELOVL5, ELP1, EPO, ETV3, EVX1, FAM120A, FAM186A, FBXO42, FCGR1A, FGF16, FN3K, FOXJ1, FOXN3-AS2, FOXP3, GABRA3, GABRA6, GABRQ, GAS8-AS1, GCNT4, GFRA3, GGTLC2,
GH2, GK2, GML, GNAT2, GOLGA8G, GPC1, GPR107, GPR132, GPR135, GPR50, GPX5, GRIK3, GRIN2B, GSTA3, GUCY2F, H3C12, HBB, HCG9, HNRNPA2B1, HOXA4, HR44, HS3ST3B1, HTR3B, HTR6, HTR7P1,
HUNK, HUWE1, IFNA14, IFNA21, IFNA4, IKZF3, INE1, IPO5, JHY, KCNA1, KCNA2, KCNC1, KCNJ3, KCNJ5, KIAA0509, KIAA1654, KIF5A, KIR2DL1, KLHL11, KRTAP5-9, LATS1, LCAT, LCOR, LGALS13, LHCGR,
LILRA1, LIMS3, LINC00474, LOC100130354, LOC100505870, LOC100506571, LOC729164, LOC92249, LRIT1, LRRC23, MAGEB4, MAGEC3, MAGIX, MAP2K7, MAPRE3, MAS1, MBL1P, MC2R, MEF2D, MFNG, MMP27, MOS, MROH7, MTMR10, MTMR7,
MTRF1L, MYCNOS, NCOR2, NCR2, NCR3, NEU3, NIPAL3, NMBR, NPFF, NPY2R, NPY4R, NR0B2, NRG2, NRXN3, NUDT7, NUP214, OCLM, ODF1, OPRL1, OPRM1, OR10H2, OR10J1, OR12D3, OR1A1, OR1F2P,
OR1G1, OR2B2, OR2J3, OR2W1, OR3A3, OR5I1, OR6A2, OR7A17, OR7A5, OXCT1, OXCT2, PACRG, PBOV1, PCDHGA8, PDHA2, PEX5L, PHF7, PIAS1, PIWIL1, PKDREJ, PMFBP1, POFUT2, POLR2A, PPIL2, PRR14L,
PRRG3, PRX, PSG2, PTPRJ, QTGAL, RBMXL2, RCVRN, RHBDL1, RHEB, RIBC2, RNF17, RNF6, RPL35, RPS14, RRH, RS1, RSPH14, SCAND2P, SCN10A, SCN11A, SCTR, SH3BP2, SIGLEC5, SLC25A6, SLC66A3,
SLC6A6, SLC8A1, SMCP, SMG6, SMG7-AS1, SNAPC4, SNTB2, SNX29, SP3P, SPATA6L, SPMAP2, SPRED2, SRGAP3, STOML1, TAAR5, TACR1, TAS2R16, TAS2R7, TAS2R8, THRA, TIAM2, TLL1, TLR6, TMEM151B, TNFRSF10D,
TNFSF8, TP73, TRIM66, TRMT2B, TRPM3, TTC22, UCP1, USP2, USP29, VDAC1, VPS53, WBP4, WRNIP1, YTHDF2, ZCCHC4, ZIM2, ZMYND10, ZNF3, ZNF343, ZNF44, ZNF440, ZNF460, ZNF507, ZNF549, ZNF701

Down-regulated or lower (300):
ZNF208, DGCR5, SOX15, CACNA1C, SAFB, TEDAR, PLA2R1, PPIA, CEP97, MYL10, EVC, PAPPA2, HEXA-AS1, GCN1, NTN3, HLA-F-AS1, SART3, SPACA1, ACSM1, LOXL3, MYH14, AMELY, NEU2, CCDC82, EEF2,
LOC145678, GNRH1, FASTKD4, S100A5, CDK5RAP2, GABARAPL3, PCDHGA11, ENDOU, KEAP1, IFT54, CFAP410, RRAGA, MYLK3, SLC5A4, FARSA, TRMT44, PCDHB1, ZNF639, OR12D2, ZIC4, RPL3L, BRAP, IGLV6-57, C16orf95, ADARB2,
HRC, TTC13, ADRA1A, SLC7A8, GPR45, IDI2-AS1, IL22RA1, PML, ZNF197, LOC100508797, BTC, IL19, NDUFAF5, TM9SF3, CYP2R1, TAS2R14, LAP3, DRC11, KNL1, LPCAT3, MTMR8, RPS16, NPHP1, SVIL, SLURP1,
OR1D2, GMCL1, PNLIPRP1, KLK13, STEEP1, DGKE, DCAF7, ZNF142, ODAD2, DRD2, PSORS1C1, FYCO1, AFDN, RFX3, ARFIP2, SAP30BP, OTUD7B, C1QL1, ALOX12B, TRDN, ASIC2, RAD52, MYRF, ATXN3, SLCO1A2,
PPIF, BRD7P3, GPR75, ACTN3, CEP41, IGH, BPY2, MUTYH, DUS4L, TRMT1, EED, EEF1B2, NUP88, FGF23, RBMY2FP, GATD3, ROBO3, SGK2, BRME1, PPBPP2, SLC28A2, GPR68, ETV2, HPCAL4, BRPF1,
CEP131, BTD, BOK, SNW1, IL26, CEP68, THNSL1, ZNF234, MGAT4C, OR7E19P, TLL2, WDR46, SSH1, LOC100130331, BLTP3B, H2BC15, HAP1, PRPF39, RIC8B, WNT8B, GPR31, TUBB7P, KSR1, RBP3, FBP2,
LINS1, CRCP, MYH6, CALML3, PCDHGB6, ZNF550, ATP1B4, LOC80054, SCN5A, PRELP, ZNF257, MTFR1, NSUN5, TEX11, TRAK2, LENEP, CNGB1, HOXD9, SLC5A1, EPHA1, MASP1, ZBTB33, CCDC85C, C3orf36, LINC00260,
POU6F1, USH2A, CNGB3, PCDHB12, BLZF1, SMPD3, TRAV8-3, MYEF2, TBL1Y, CHRNA6, C5AR2, CACNA1S, LSM5, GALR1, PPARA, CDK13, OR7A10, PPP1R3A, DCAF13, SIRT5, OTUB2, CASP8AP2, PAX3, GUCY1A2, DDX23,
RAB8A, EXOSC1, PROP1, SMPD1, RARG, PCDHB17P, RPL11, HMGB1, LINC01711, NRF1, ID2B, HINFP, GPR12, GDAP2, XIST, ATAD5, HNRNPA1, TUT1, RPS6KB2, IRS4, KCNK7, REG1CP, PSG1, OR7E87P, ADAM20,
STAMBPL1, LRAT, PLCH1, IFNA6, CC2D1A, THAP11, GJA9, SART1, ALOXE3, CHD7, IVL, RFC2, P2RY1, ENTREP2, NOX5, ZFP2, RAD51B, HNF4G, SPTBN4, ZNF236, RASAL2, ZNF287, RPS3A, LOC730227, IGHG1,
ABCB11, HCN4, PPIEL, RARS2, SMR3A, TEX41, CYTH3, NR1I3, PTGDR2, SCNN1D, NDUFA1, PAOX, NDUFB7, RCE1, B3GNT4, STX17, PCNX1, ADAMTS20, PIN1P1, BPNT1, C2orf72, DMC1, RPS6, LOC100287483, DCC,
FOXD3, DDX41, TNR, KLF8, FASTKD2, TEX15, H4C13, TCL6, GLMN, C22orf46P, NOX3, RAD21L1, DNASE2B, TTC4, PDE12, CSTF1, GP5, RPL14, H3-4, CMKLR2, LRFN3, GAN, ZBTB6, ESPN, ZKSCAN3
